BRD-K34069025
Homo sapiens, Harmonizome dataset LINCS L1000 CMAP Chemical Perturbation Consensus Signatures

Set type: small molecule perturbation
Association: gene-small molecule associations by differential expression of gene following small molecule perturbation
Measurement: gene expression by L1000 assay

Increased expression (241):
DPEP3, BRDT, BCAT2, IL15, KLK2, FHOD3, SPG11, KLK3, TSBP1, AFDN-DT, DDX4, GAPDHS, ZNF613, PGK2, ENTREP2, RLN1, PNOC, PTGER2, ARHGAP28, IFI35, SMAD6, CTSF, PPP2R2B, PCYOX1L, EXOSC1,
SKIC3, ACP3, SOX15, PLXNC1, CDC42EP4, MYO3A, ADGRG1, TCP11, KCNMB2, CYLC2, PSME1, RABAC1, FBXO24, LIMK2, TRAPPC8, ADAM3A, KCNK15, OSR2, PTPRG, HMGCL, FBLN1, MCF2, ZPBP, N4BP1, PHF20,
PSME2, PLEKHF1, SLAMF7, LGALS3BP, IL26, HSD17B1, REXO5, RLN2, NPR1, SEMA3D, TAX1BP3, UPK3B, SOX18, C14orf93, CAVIN3, TBL1X, ADAM29, PSMB8, DAG1, CCNA1, LSP1, LGALS14, CXCR2, GLT8D1, ADGB,
PRND, NDE1, PAFAH1B3, RSF1, AMACR, NBL1, KNL1, ZDHHC8BP, RUNX1T1, GSDMD, NECTIN3, APH1B, PDHA2, SP140, TTLL5, DPP4, ZNF350, EXOC6B, PRDM5, CCN6, HTR2C, VGLL3, APEH, ZBTB3, SHCBP1L,
NCKIPSD, CCR3, IL12B, ANKRD7, TSKS, SLC25A23, GIPR, PPP2R3B, MCM3, RPA1, GDF11, IRF1, CLDN16, PGAP4, ASCC3, LRFN3, MME, CLEC2D, FMNL1, GNPTAB, DKKL1, MPPED2, LNPEP, DENND5B, TMOD2,
PPCDC, HOXC13, SLC16A5, PSG3, NSD1, PAGE4, COLEC12, SRY, LILRA1, GMPR, CCNE1, VHL, HSPB3, BST2, USP3, FANCE, SLCO3A1, TMA7, CHST12, DDRGK1, SMARCC2, ACRV1, ELF4, BAZ2A, GRIK4,
THSD4, NDUFAF1, CDKN2A, SHARPIN, TMEM62, SESN1, CLGN, AMIGO2, C1QTNF3, CRYBG1, WNT4, SPON1, PLSCR2, ADAR, S100A4, ATG3, NSG1, TSSK2, CORIN, GABRR1, CDC16, RNF111, PRMT2IP, SLC48A1, SERPINB6,
LOXL1, TMEM35A, TECPR2, LY6E, RPP38, ZKSCAN7, FLT3LG, IL9, ZMYM3, USP32, STRADA, MYO7B, CT62, RASSF9, PSMB9, CC2D1A, NAA80, RABGGTA, ARL4D, SGCG, ADGRE3, SNRNP35, ATP5F1A, XYLT2, MYRF,
ADAMTS5, POF1B, GNLY, TLE4, CCN5, PRM1, RS1, SST, CARD10, CMTR1, CPTP, FBXL7, RECK, MFGE8, TNNT1, P2RY10, PPIEL, PEX14, LDHAL6B, SIL1, TUT7, UBXN1, ZNF623, ACTL7A, TMPRSS4,
IZUMO4, MROH7, SNX29P2, TCEAL4, PIGB, CDC14A, CASP5, SOX12, FDXR, FCGR3B, PANK2, NEFH, RGS20, BNC2, SETDB1, ZNF223

Decreased expression (191):
RPIA, HHEX, SPRING1, MSRA, YRDC, MREG, CHORDC1, TMEM243, RNASE6, DDAH1, CA8, MED17, GABRD, NTRK2, SPRY2, EIF2AK3, USPL1, CACYBP, ANKRD49, HAT1, ACSM5, MS4A3, LZTFL1, PRPS1, HOXA5,
SLC17A5, DEFA4, SNORA21, LGMN, E2F6, FERMT2, TGFA, HMGA2, CD163, UAP1, MAK16, SUB1, GSPT1, BPI, RETN, DDX18, SLA, ODC1, NIP7, MAPK10, C1orf54, RNF138, ARPC5L, CAMP, CEACAM6,
CCDC15, PPP2CB, FOLR2, PLA2G4C, POLR2C, GGA2, ADGRA3, PSD3, GPR52, ATF6, CD83, AGT, ZC3H15, ADAT1, LTF, RNASE3, CTSG, DDR2, SPARCL1, TXNRD1, ETV1, KLF9, PAXBP1, MS4A6A, NAV2,
NMB, MPL, SRPRB, SLC12A3, CBLN1, SPP1, SEL1L3, COQ10B, APOE, SMC6, GAL, ROCK2, ZBTB35, DNAJC10, NFKB1, FGF9, PSMD14, A2M, ACKR5, SDC2, SERP1, PLOD2, FXYD6, MCTP1, SERPINB8,
CLN8, CFAP74, PTP4A1, FGF1, AHSA1, GFAP, TRAF6, MIS12, ARMCX3, UBL3, SSB, CEACAM8, IKZF5, RHOH, SLIT2, KPNA6, ICOSLG, FCGRT, MMP8, KCTD20, CPE, KRT9, MTPAP, MS4A4A, F3,
KCNG1, TAC3, PROZ, PFDN2, PNO1, ITIH2, AZU1, TPST2, TCN2, TIMP3, OR52A1, ACOX2, SHTN1, CCNJ, CPED1, POLR1F, ZNF195, DCP1A, TPD52L2, RENBP, DNAJC9, GEM, RBM39, ATP12A, SPHK1,
CWC25, DRC4, PFKFB2, EIPR1, HSPH1, NIPAL2, ICAM1, DDX21, PDP1, CD28, STK39, SLC25A15, NGDN, AVPR1A, OSBPL1A, NUFIP1, F13A1, TRAF1, MPO, MAPRE2, AGO3, CA5A, CACNA1H, NECAP1, MASP2,
WDR45B, SLC27A2, DAPK2, SERPINF1, CD9, MAGOH, SOCS1, HTRA1, PDSS1, REM1, HSPA5, GPHN, OGFOD1, MYO7A, CCL14, RPS6KB1
